Organism: Homo sapiens
Source: Harmonizome dataset CMAP Signatures of Differentially Expressed Genes for Small Molecules
Set type: small molecule perturbation
Association: gene-small molecule associations by differential expression of gene following small molecule perturbation
Measurement: gene expression by microarray

Increased expression (100):
- ZNF444 (zinc finger protein 444)
- SMG7-AS1 (SMG7 antisense RNA 1)
- GHRHR (growth hormone releasing hormone receptor)
- PARP3 (poly(ADP-ribose) polymerase family member 3)
- KLRG1 (killer cell lectin like receptor G1)
- ALDOB (aldolase, fructose-bisphosphate B)
- ZBTB18 (zinc finger and BTB domain containing 18)
- PCDHB13 (protocadherin beta 13)
- FGFBP1 (fibroblast growth factor binding protein 1)
- ACP3 (acid phosphatase 3)
- ZNF639 (zinc finger protein 639)
- MASP2 (MBL associated serine protease 2)
- TMEM45A (transmembrane protein 45A)
- WDTC1 (WD and tetratricopeptide repeats 1)
- PTPN2 (protein tyrosine phosphatase non-receptor type 2)
- AMPD3 (adenosine monophosphate deaminase 3)
- R3HCC1L (R3H domain and coiled-coil containing 1 like)
- CEBPD (CCAAT enhancer binding protein delta)
- ASB1 (ankyrin repeat and SOCS box containing 1)
- PTPRD (protein tyrosine phosphatase receptor type D)
- ALS2CL (ALS2 C-terminal like)
- TNFAIP3 (TNF alpha induced protein 3)
- PIWIL1 (piwi like RNA-mediated gene silencing 1)
- EYA3 (EYA transcriptional coactivator and phosphatase 3)
- BCL2 (BCL2 apoptosis regulator)
- UTP25 (UTP25 small subunit processome component)
- ITPKB (inositol-trisphosphate 3-kinase B)
- GPR137 (G protein-coupled receptor 137)
- ELN (elastin)
- FBXW10B (F-box and WD repeat domain containing 10B)
- ARHGAP26 (Rho GTPase activating protein 26)
- WDR55 (WD repeat domain 55)
- NDST2 (N-deacetylase and N-sulfotransferase 2)
- PLEKHF1 (pleckstrin homology and FYVE domain containing 1)
- TAOK2 (TAO kinase 2)
- MYL2 (myosin light chain 2)
- RPS4Y1 (ribosomal protein S4 Y-linked 1)
- SPON1 (spondin 1)
- ARHGEF26 (Rho guanine nucleotide exchange factor 26)
- ZNF235 (zinc finger protein 235)
- SLC12A8 (solute carrier family 12 member 8)
- ABCC3 (ATP binding cassette subfamily C member 3)
- GK (glycerol kinase)
- DYRK3 (dual specificity tyrosine phosphorylation regulated kinase 3)
- LILRB3 (leukocyte immunoglobulin like receptor B3)
- TBX5 (T-box transcription factor 5)
- FHIT (fragile histidine triad diadenosine triphosphatase)
- AGRP (agouti related neuropeptide)
- COL2A1 (collagen type II alpha 1 chain)
- HLA-DPA1 (major histocompatibility complex, class II, DP alpha 1)
- OLFML2A (olfactomedin like 2A)
- AP3S2 (adaptor related protein complex 3 subunit sigma 2)
- RASA3 (RAS p21 protein activator 3)
- LPXN (leupaxin)
- EPHX2 (epoxide hydrolase 2)
- VAC14 (VAC14 component of PIKFYVE complex)
- BUD31 (BUD31 spliceosome associated protein)
- CLDN15 (claudin 15)
- CACNA1H (calcium voltage-gated channel subunit alpha1 H)
- PSG9 (pregnancy specific beta-1-glycoprotein 9)
- PTGDS (prostaglandin D2 synthase)
- UBXN1 (UBX domain protein 1)
- KRT8 (keratin 8)
- SERPINB9 (serpin family B member 9)
- GREB1L (GREB1 like retinoic acid receptor coactivator)
- IL36G (interleukin 36 gamma)
- ELP6 (elongator acetyltransferase complex subunit 6)
- C2orf68 (chromosome 2 open reading frame 68)
- SNCAIP (synuclein alpha interacting protein)
- ASIC3 (acid sensing ion channel subunit 3)
- PDK1 (pyruvate dehydrogenase kinase 1)
- GPR143 (G protein-coupled receptor 143)
- DOCK5 (dedicator of cytokinesis 5)
- TAF9B (TATA-box binding protein associated factor 9b)
- NOX1 (NADPH oxidase 1)
- COL6A1 (collagen type VI alpha 1 chain)
- CCN3 (cellular communication network factor 3)
- PRORP (protein only RNase P catalytic subunit)
- SLC24A1 (solute carrier family 24 member 1)
- PPIL2 (peptidylprolyl isomerase like 2)
- TUBA3C (tubulin alpha 3c)
- HUS1 (HUS1 checkpoint clamp component)
- CADM4 (cell adhesion molecule 4)
- FARP2 (FERM, ARH/RhoGEF and pleckstrin domain protein 2)
- RFPL3 (ret finger protein like 3)
- MDM2 (MDM2 proto-oncogene)
- OR7A5 (olfactory receptor family 7 subfamily A member 5)
- ENTPD4 (ectonucleoside triphosphate diphosphohydrolase 4)
- PER1 (period circadian regulator 1)
- FRS3 (fibroblast growth factor receptor substrate 3)
- MARS1 (methionyl-tRNA synthetase 1)
- EFEMP2 (EGF-like fibulin extracellular matrix protein 2)
- EPX (eosinophil peroxidase)
- APOBEC3G (apolipoprotein B mRNA editing enzyme catalytic subunit 3G)
- CALB2 (calbindin 2)
- DNAJC4 (DnaJ heat shock protein family (Hsp40) member C4)
- GPC3 (glypican 3)
- PRF1 (perforin 1)
- DNAJB12 (DnaJ heat shock protein family (Hsp40) member B12)
- ZNF362 (zinc finger protein 362)

Decreased expression (98):
ACADSB, ACSL4, ACTR3B, AFF4, APBB3, ARRB1, ATAD5, ATP13A2, B4GALT2, BAHD1, BCL11B, BCOR, BRAF, C1orf105, C1orf159, C5AR2, CCP110, CHKB, CLCN5, CLSTN2, CNGB3, CRY2, CRYBG3, CST6, CTDP1,
CUL9, DNAJB2, DOC2A, EFHD1, ELOVL4, FAM86C1P, FAN1, FBRS, FBXO31, FBXW12, FEM1C, FLT4, FRS2, FSTL3, FUZ, GRPR, GUSBP3, H2AC17, IFT140, IRF2BP1, ITGA2, KLHL25, LIN7B, LMBR1L, LRCH1,
LRRC37A2, MANEA, MCOLN1, MEFV, MICAL3, MRPL44, MSANTD2, MTA2, NALF2, NAP1L2, NECTIN2, NPFFR1, NPIPB3, NR1D2, NT5DC3, PLA2G3, PLCB3, PTPRE, RAB33B, REPS2, RNASEL, SDC3, SERPINA5, SETD1A, SIDT1,
SLC20A2, SLC25A23, SLC3A1, SP1, SPINK4, SUZ12P1, TFF2, TMPRSS3, TMUB2, TNFSF13, TPST2, TRAPPC6A, TRIM66, UNC119, XRCC2, ZBTB22, ZDHHC24, ZFHX3, ZNF134, ZNF286A, ZNF480, ZNF516, ZNF76

Set: metanephrine-1515
